Gene list: Increases Efficacy Myeloproliferative Neoplasms GSE91062 1
Species: Homo sapiens
Database: Enrichr library RNAseq Automatic GEO Signatures Human
Study: GSE91062
Set type: genes differentially expressed between conditions of a GEO RNA-seq study

Up-regulated or higher (250):
AASDH ABCB1 ABTB1 ACAD10 ADARB1 ADI1 AGPAT4 AL589743.1 ALAD ALAS2 ANKH ANKRD13C-DT ANKZF1 ANXA4 ANXA5 APLF APLP2 ARRDC4 ATM ATOSA ATP1B2 ATP2B1 ATP8A1 BACE1 BAIAP3
BAMBI BCAS3 BCKDHB BCL2L11 BMF BRD8 BTG1 BTG2 C21orf58 CACNG8 CALCOCO1 CARF CASTOR3P CAT CCDC144NL CCDC183 CCDC92 CCNDBP1 CCNG2 CCS CDON CEP68 CHCHD7 CIRBP CITED2
CLIP3 CLU COQ8A CPOX CREBRF CRYM CTC1 CTSV CYB5D2 CYTH3 DCUN1D3 DHRS11 DHRS2 DHTKD1 DIP2A DNASE1 DPF3 DPYSL3 DZIP3 EFR3B EIF4EBP2 ELL2 EPHX1 EPHX2 ERCC6
EZH1 FAM117A FAXDC2 FBXL20 FECH FGD6 FGFR1 FOXO3 FOXO4 FZD3 FZD4 GALNT10 GARRE1 GCLC GLCCI1 GLCE GOLGA6L9 GYPB GYPE H1-0 H1-10 H1-2 H2AC11 H2AC19 H2AC6
H2BC11 H2BC12L H2BC18 H2BC20P H2BC21 H2BC4 H2BC5 H2BC6 H2BC8 H2BC9 H3C10 H3C14 H3C15 H4C15 H4C8 HDC HEATR5B HECTD4 HEMK2 HERC2 HEXIM1 ING4 IQCN JMY KANK2
KCTD21 KEL KIAA0319L KIAA0513 KLHL24 KRCC1 LBH LGR4 LYRM9 LYST MAPKBP1 MARCHF8 MCM3AP MED12L MICAL2 MIMS2 MKNK1 MT1X MT2A MTMR3 MTRNR2L6 MTRNR2L8 MTURN MXD4 NAALAD2
NABP1 NCOA3 NEK9 NIT1 NLRP1 NMNAT3 NMT2 NPTXR NXN OAZ2 ODAD1 OGA PAIP2B PAN2 PAPLN PAQR8 PARP16 PARP4 PBXIP1 PCMTD1 PCMTD2 PCNT PCYOX1 PDCD4 PLSCR4
PLXNA3 PNMA1 PNRC1 PRMT2 PTGR2 RGS2 RGS6 RNPC3 RP1-34B20.21 RP11-299H22.3 RP11-32B5.1 RPL32P3 RSRP1 RTL5 RWDD2B SAT1 SATB1 SELENBP1 SELENOP SEMA6C SERPINI1 SESN3 SFXN3 SLC13A3 SLC25A37
SLC2A1 SLC2A11 SORBS1 SPIN3 SPTAN1 SPTB SQSTM1 STON1 STRADA TBC1D20 TBC1D3L TCAIM TENM1 TESC TEX14 TLN2 TMEM198B TMT1A TNRC6B TOM1L2 TP53I3 TP53INP1 TRIM66 TRO TSGA10
TSPOAP1 TTC3 TTLL1 TUBG2 TUFMP1 TUFT1 TXNIP USP9X VAMP1 XYLT1 YBEY YPEL2 YPEL3 YPEL4 YPEL5 ZC3H6 ZER1 ZFTRAF1 ZNF333 ZNF334 ZNF404 ZNF740 ZNF76 ZNF780A ZSCAN18

Down-regulated or lower (250):
ABCB11, PICALM, CLEC2B, TIMP3, PTGER3, SAMD10, LXN, SLC20A1, HSP90B1, APOL1, KCNK6, BHLHE40, EPSTI1, ETNPPL, TMEM229B, SLC18A2, HSH2D, FAR2, DGKI, SERTM2, LRP2, CD93, TFEC, SUCNR1, MARS1,
CYB561, CCDC9B, GOLGA8N, GAPT, CYP51A1, IRF1, GOLGA8R, ICAM1, CASP1, HGF, EED, AKAP12, AMPD3, SRC, KCNH2, SLC38A5, TMEM273, MRPS15, GRAP2, GPR85, ABCA1, KCNQ5, FCER1A, MS4A3, GIPC3,
LDLRAD3, ZNF93, GCKR, CCDC136, RPF2, CISH, UBASH3B, VEPH1, KIAA0040, MSMO1, GBP1, SORBS2, SLC39A14, GJA4, GJA1, IL16, ANOS1, PALM2AKAP2, IGFBP4, PLCH1, IL33R, SLC38A1, PDIA4, SELP, MLKL,
MRPL3, MS4A2, LRP8, HPGD, ETV5, ZNF692, ITGAL, ATP8B4, GP1BA, NME1, SNTB1, LST1, GLDC, ITGA5, GTF3C6, PTGFRN, LITAF, WARS1, LOXL3, SIGLEC12, HEG1, CASS4, CCR7, CDK2AP1, PIM1,
SLC6A19, TPM4, LAT2, CD44, PDE7A, MLC1, WNT5B, AQP1, ADCYAP1, HSPA5, NOSTRIN, CD34, TNFRSF8, ITGAX, RP11-119J18.1, APOL6, LCP1, ZNF175, TRPV2, HSD3B7, GPR161, GNLY, DOCK2, SPRED1, RAB27A,
SAXO6, MS4A6A, PARP9, ICOS, CSF2RB, ST3GAL4, LAIR1, SIGLEC6, WIPF1, DHRS9, CALU, CFLAR, CALR, ADRA1D, RRP1B, ETV4, PPIF, CACNA2D3, LIMK2, SERPINB4, GALNT14, PSMB8, NECTIN2, TAP1, PMP22,
RAB27B, MANF, MMRN1, VCAN, DSC2, HMGCS1, TMC8, LAT, IL2RA, FCGR2A, XBP1, VEGFA, CLIC1, LIN28B, SERPINB3, RAB44, MGLL, PRKCH, MS4A4E, SLC2A3, STRIP2, PLSCR1, STXBP5, MCTP2, LGALS12,
GFOD1, IGFBP5, IL18R1, CMPK2, LCP2, FOSL1, PCSK9, STING1, SLA2, WT1, TNFSF10, MYO3B, XAF1, ANGPT1, S100A16, GP6, PPP1R16B, TM4SF1, ADGRG1, MCAM, TNFRSF1A, DNAJB11, PTPN1, TGM5, DYNLT5,
PECAM1, GCNT4, MUC1, LDLR, SAMSN1, PIM2, RASGRP2, ADAMTS1, GP5, PTPN22, CIITA, SOCS3, ARHGAP9, PRF1, KRT79, MTHFD1, TUBA4A, MS4A4A, STAT1, NNMT, FAT3, FST, STAR, ARHGEF6, PLEKHA4,
CD33, IL1R1, FOSL2, CHSY1, EPS8L3, KLHDC7A, MTHFD1L, SIGLEC10, ADGRG6, LDHA, CD300A, HMGA2, BST2, SLC7A11, PHACTR1, PTPN7, BCL2L1, CFAP161, HYOU1, IKZF1, MAP4K1, HCK, PLA2G6, BMPER, VASP
